Organism: Homo sapiens
Source: Harmonizome dataset Carcinogenome Chemical Perturbation Carcinogenicity Signatures
Set type: small molecule perturbation
Association: gene-small molecule perturbation associations by differential expression of gene following small molecule perturbation
Measurement: gene expression by L1000 assay

Increased expression (35):
ABCC5 ADGRE5 E2F2 MLLT11 UBQLN2 EGF CDPF1 P4HTM CXCL2 NUDT9 LSR ANO1 GSTZ1 DENND2D NOL3 CCL2 UFM1 HMOX1 TNIP1 HLA-DMA CHN1 AGL SLC35B1 SSBP2 GATA2
LCN2 TREM1 TEX10 CYCS TMEM106B SLC4A1 PIGP CASP7 KLF10 TP53

Decreased expression (54):
MRPS2, PUF60, PRCP, TNFRSF21, TLR4, LDHD, DNAJA3, CNDP2, TM9SF3, OXA1L, NGRN, CPSF4, VDAC1, PCNA, SNX11, SLC35F2, PPP2R5E, HEATR1, HMGCS1, DDX3Y, ACAA1, ERBB2, RGS2, CDC25B, GNAS,
PROS1, CHIC2, CRELD2, EN1, ATP6V1D, IDH1, LCE2B, MAPK13, TLCD3A, FEZF2, EIF3E, KRT17, DNAJB6, DCK, NTSR2, TTYH1, IL12RB2, CCNK, SLC1A3, SUV39H2, PEA15, DNMT3A, EXT1, SMPD3, MSTN,
OMG, LHCGR, MAOB, EXO5

Gene list: CRCGN010_HEPG2_24H:J17
DMSO perturbation at 24 h in HEPG2 (Carcinogenome)
